Set: oxolamine
Species: Homo sapiens
Database: Harmonizome dataset LINCS L1000 CMAP Chemical Perturbation Consensus Signatures
Set type: small molecule perturbation
Association: gene-small molecule associations by differential expression of gene following small molecule perturbation
Measurement: gene expression by L1000 assay

Decreased expression (2):
HMG20B CANT1
